CPC006 JHUEM2 6H-BRD-K41859756-10.0
Homo sapiens, Enrichr library LINCS L1000 Chem Pert

Set type: genes differentially expressed after treatment with a drug or compound
Resource: https://clue.io/

Up-regulated or higher (107):
- DCAF10 (DDB1 and CUL4 associated factor 10)
- MAP2K2 (mitogen-activated protein kinase kinase 2)
- ZP2 (zona pellucida glycoprotein 2)
- PHGDH (phosphoglycerate dehydrogenase)
- PAX8 (paired box 8)
- BCL7A (BAF chromatin remodeling complex subunit BCL7A)
- ZNF93 (zinc finger protein 93)
- ZNHIT3 (zinc finger HIT-type containing 3)
- CRTAP (cartilage associated protein)
- ADH5 (alcohol dehydrogenase 5 (class III), chi polypeptide)
- HSP90B1 (heat shock protein 90 beta family member 1)
- BTF3P11 (basic transcription factor 3 pseudogene 11)
- DMP1 (dentin matrix acidic phosphoprotein 1)
- CPA4 (carboxypeptidase A4)
- SSBP2 (single stranded DNA binding protein 2)
- CCL25 (C-C motif chemokine ligand 25)
- DICER1 (dicer 1, ribonuclease III)
- PLXNA1 (plexin A1)
- GID8 (GID complex subunit 8 homolog)
- SIKE1 (suppressor of IKBKE 1)
- NQO2 (N-ribosyldihydronicotinamide:quinone dehydrogenase 2)
- MEIS3P1 (Meis homeobox 3 pseudogene 1)
- ENSA (endosulfine alpha)
- GPR31 (G protein-coupled receptor 31)
- FRS3 (fibroblast growth factor receptor substrate 3)
- SLC22A1 (solute carrier family 22 member 1)
- RRP8 (ribosomal RNA processing 8)
- DLGAP2 (DLG associated protein 2)
- ABHD2 (abhydrolase domain containing 2, acylglycerol lipase)
- EPOR (erythropoietin receptor)
- CEACAM5 (CEA cell adhesion molecule 5)
- AMOT (angiomotin)
- EDNRB (endothelin receptor type B)
- C1orf56 (chromosome 1 open reading frame 56)
- ZRSR2 (zinc finger CCCH-type, RNA binding motif and serine/arginine rich 2)
- SNAPC3 (small nuclear RNA activating complex polypeptide 3)
- ZNHIT1 (zinc finger HIT-type containing 1)
- GP9 (glycoprotein IX platelet)
- APOOL (apolipoprotein O like)
- CPS1-IT1 (CPS1 intronic transcript 1)
- GADD45A (growth arrest and DNA damage inducible alpha)
- ZSCAN12 (zinc finger and SCAN domain containing 12)
- GRID2 (glutamate ionotropic receptor delta type subunit 2)
- RBM15B (RNA binding motif protein 15B)
- ZSCAN16 (zinc finger and SCAN domain containing 16)
- MELK (maternal embryonic leucine zipper kinase)
- DYNC2LI1 (dynein cytoplasmic 2 light intermediate chain 1)
- C5 (complement C5)
- NCR3 (natural cytotoxicity triggering receptor 3)
- EPN2 (epsin 2)
- ACOX1 (acyl-CoA oxidase 1)
- MTMR7 (myotubularin related protein 7)
- HSPH1 (heat shock protein family H (Hsp110) member 1)
- SLC35A1 (solute carrier family 35 member A1)
- NBR1 (NBR1 autophagy cargo receptor)
- CCDC144A (coiled-coil domain containing 144A)
- ZNRF4 (zinc and ring finger 4)
- PCDH7 (protocadherin 7)
- GDI2 (GDP dissociation inhibitor 2)
- APOE (apolipoprotein E)
- TMEM39B (transmembrane protein 39B)
- CROCC (ciliary rootlet coiled-coil, rootletin)
- ZNF586 (zinc finger protein 586)
- GAL (galanin and GMAP prepropeptide)
- CPS1 (carbamoyl-phosphate synthase 1)
- CDH3 (cadherin 3)
- HADHB (hydroxyacyl-CoA dehydrogenase trifunctional multienzyme complex subunit beta)
- CDHR1 (cadherin related family member 1)
- RASGRF1 (Ras protein specific guanine nucleotide releasing factor 1)
- C2CD5 (C2 calcium dependent domain containing 5)
- CHST5 (carbohydrate sulfotransferase 5)
- ASS1 (argininosuccinate synthase 1)
- CPNE6 (copine 6)
- CNTN1 (contactin 1)
- GHITM (growth hormone inducible transmembrane protein)
- PRB1 (proline rich protein BstNI subfamily 1)
- POLD4 (DNA polymerase delta 4, accessory subunit)
- MAIP1 (matrix AAA peptidase interacting protein 1)
- RPL18 (ribosomal protein L18)
- TRIM13 (tripartite motif containing 13)
- BCL2 (BCL2 apoptosis regulator)
- ZNF787 (zinc finger protein 787)
- PTK2B (protein tyrosine kinase 2 beta)
- CEP250 (centrosomal protein 250)
- PLS1 (plastin 1)
- ACTN2 (actinin alpha 2)
- ERLIN1 (ER lipid raft associated 1)
- SSTR3 (somatostatin receptor 3)
- ARIH1 (ariadne RBR E3 ubiquitin protein ligase 1)
- MCOLN1 (mucolipin TRP cation channel 1)
- DNAH9 (dynein axonemal heavy chain 9)
- ASRGL1 (asparaginase and isoaspartyl peptidase 1)
- DCTD (dCMP deaminase)
- DNMT3L (DNA methyltransferase 3 like)
- ZPBP (zona pellucida binding protein)
- SLC27A3 (solute carrier family 27 member 3)
- DBH (dopamine beta-hydroxylase)
- HNF4G (hepatocyte nuclear factor 4 gamma)
- POLR1HASP (POLR1H antisense, pseudogene)
- ZYX (zyxin)
- DCAF11 (DDB1 and CUL4 associated factor 11)
- DPT (dermatopontin)
- RFX1 (regulatory factor X1)
- ZZEF1 (zinc finger ZZ-type and EF-hand domain containing 1)
- CTRB2 (chymotrypsinogen B2)
- PODXL (podocalyxin like)
- CFHR4 (complement factor H related 4)

Down-regulated or lower (60):
AAGAB AASS ABCA6 ADAMTS7 ALPL ANGEL2 ANKRD10 APOBR ARHGAP26 ARID4B ATN1 ATP2B1 ATXN2L BABAM2 BCLAF1 BMP3 C2CD2 C2orf72 CD163 CD320 CEP72 CTRL DCAF6 DCAF8 EFCAB11
EIF1AX ELOC EPAS1 FAM13A GORASP2 GTF3C2 HTR5A IQCH ITCH ITGA2B KCNQ2 KDR KNG1 LSM14A MAPKBP1 MOG NPRL3 NRF1 P2RY13 PATJ PFDN6 PMS2P5 POLR3G PPFIBP2 PPID
PTPN13 SEC23A SOS2 ST8SIA3 SYNRG TGM1 TGM2 TM6SF1 WASHC3 ZFAND5
